Organism: Homo sapiens
Source: Enrichr library LINCS L1000 Chem Pert
Set type: genes differentially expressed after treatment with a drug or compound
Resource: https://clue.io/

Up-regulated or higher (70):
AAGAB, ADCYAP1, ALDH1A3, ANAPC5, APBB2, APOF, ARHGAP35, ARID4A, ART3, ASMTL, BRD3OS, C1orf56, C5, CCKBR, CEBPB, CEP104, CFH, CLCNKB, CLEC16A, CNR1, CTBP2, DBI, DDB1, DHX38, DTNA,
DUSP26, EGFR, ELF5, ETHE1, FASTKD1, FOXM1, GPR39, HHLA1, IFNGR1, INHBE, ISG20L2, ISYNA1, ITGA2B, ITIH3, KCNJ12, KCNS3, KDR, KHSRP, KIF15, MAPRE3, MARS1, MKNK1, NRIP3, NRXN3, NYX,
PARM1, PDE4A, PPP2R5B, PRPF18, PRR5, PTPRC, SEC63, SERPINA6, SNHG20, SQLE, TBC1D1, TDRD3, TM9SF3, TMEM161A, WASHC3, XPNPEP1, XRCC6, ZKSCAN5, ZWINT, ZXDB

Down-regulated or lower (177):
POLE2, TICAM1, DCP1A, CXCR1, IL1R1, DRD1, LRFN4, ZNF274, CREBZF, CCL5, BTF3, PIGH, CCDC25, PPIL2, BACE2, TAT, COPS7B, MRPS16, NEDD4L, KAZALD1, GABBR2, CMPK1, CDH4, DR1, TMEM109,
ABCG1, KHDC4, ATP6V0E1, BECN1, PTMA, PIN1, UFM1, H2BC8, SEC22B, NRSN2, INPP1, CREB1, DUSP3, BLOC1S1, BCKDHB, HS2ST1, IL15, LRBA, ADAM17, DEPDC1, OPLAH, CDK10, ZNF329, HESX1, TAOK2,
ARMH3, NOTCH1, MAP2K7, HADH, ITPR1, ZNF586, METRN, H2BC5, GAPDH, BMAL1, B4GALT3, CASP2, NFKBIE, PYGL, CDC14B, DUSP4, CCDC33, ADM, ERBB3, CPNE3, RAD9A, PLXND1, THRA, GOLGB1, GNG12,
P2RY14, ADCY7, ASIC2, RAB4A, CISD1, DNASE2, COL1A1, CIRBP, GATD3, FASTKD2, HMGCR, TBC1D13, EPB41L1, ADGRB1, COPS8, SATB1, CREBBP, BMP7, TPD52L2, CAPRIN2, DNAJC2, BFAR, BTK, ERAP1, TSPAN6,
LSR, CD207, AP1M2, WASHC4, RETREG2, KCNB1, GCAT, ALOX5AP, MFSD1, STX16, SMARCA4, COPZ1, CLDN18, EBP, RBCK1, GALNT3, ACTG1, DLEC1, FUBP1, FFAR2, CASP10, ATMIN, BBS10, ARIH2, PKP3,
H2AC11, H4C4, RAI14, ATF5, ACAT2, MTCL1, BAIAP2L2, ADSS2, FNDC3A, OXA1L, NRTN, RRN3, CHRNG, ATP6V1C1, BLVRA, BAHD1, CLUL1, TRAPPC11, CEBPE, PEX11A, ADCY9, TMCO1, EPHA3, CMKLR1, CD7,
ARHGEF18, GHRHR, DOCK6, AUP1, CXCR3, RSRP1, ZNF287, CDK19, C6orf62, DDX27, GDF10, GNG11, TCP10L3, EHMT1, KRIT1, DCPS, ARL4C, ABR, ESR1, CXCR4, HADHB, CACNB1, SNU13, SKIC2, CDC6,
PPP2R5D, HMGCS1

Gene list: CPC008 MCF7 24H-ncgc00181233-01-10.0
